CPC009 MCF7 24H-BRD-K19724398-10.0
Homo sapiens, Enrichr library LINCS L1000 Chem Pert

Set type: genes differentially expressed after treatment with a drug or compound
Resource: https://clue.io/

Up-regulated or higher (138):
MELK, APOC4, NPR1, PRPF18, BCL6, BIN3, C2orf72, HMBS, UGDH, HERC6, FAIM, ARHGAP25, NOX4, BAP1, GDF10, ATG9A, ENDOU, ASMTL, MISP, ATP2B1, KBTBD2, NPR2, PRKAG2, CCHCR1, EIF2B3,
ZNF287, CASP6, UBQLN2, RSU1, GNAI3, ZNF329, CALM1, COLQ, APEH, NPM1, PCCB, ACTB, CCND2, PLPBP, DPM2, BHLHE40, COPZ1, CAV2, GBE1, DHRS12, ZWILCH, RAB3GAP2, ATP2B3, FOXC2, ASPH,
IFT122, DECR1, ITCH, GOLGA1, OSGIN1, AKR1C3, XRCC4, ABCA6, ZWINT, FGF8, GMDS, ADAMTS8, ETV2, NOX5, LHCGR, GNL3L, IQGAP1, ANKRA2, ENSA, CLU, NRL, APOE, ALMS1, ADCYAP1, VWA7,
PTMA, GOLGA2, HADHA, CCR9, ACKR4, NOSIP, ESR1, ACAA2, CEP68, GAPDH, CREB3L1, PPP6R1, ABCA5, GRN, COPS8, HSPA13, GOLGB1, TBC1D1, DPT, ITIH4, PTN, APLNR, EDEM3, GPR22, DNAI2,
ARPC2, HEMK1, APOA1, KCNK7, COPS7B, CDC40, CDYL, MIA2, PMM2, CFH, SH3BP5, TBX10, CACNB2, PDE4DIP, CDK13, F8, PKP3, MEAK7, KCNJ12, ADAM17, ITGA8, ICAM3, AKR1B1, HNRNPH2, APPBP2,
DCAF7, MFNG, ASGR2, PLCB3, PDGFRA, SLC35B1, HTR3A, CALU, AMDHD2, ALG12, CLN8, FBLN1, ADAP1

Down-regulated or lower (143):
- DNAJC4 (DnaJ heat shock protein family (Hsp40) member C4)
- FRAT1 (FRAT regulator of Wnt signaling pathway 1)
- GAR1 (GAR1 ribonucleoprotein)
- DEGS1 (delta 4-desaturase, sphingolipid 1)
- GPATCH3 (G-patch domain containing 3)
- PPP1R13B (protein phosphatase 1 regulatory subunit 13B)
- RETREG2 (reticulophagy regulator family member 2)
- DYRK2 (dual specificity tyrosine phosphorylation regulated kinase 2)
- FOXO1 (forkhead box O1)
- JADE2 (jade family PHD finger 2)
- GPR161 (G protein-coupled receptor 161)
- EED (embryonic ectoderm development)
- SIKE1 (suppressor of IKBKE 1)
- TENT5A (terminal nucleotidyltransferase 5A)
- SLC22A1 (solute carrier family 22 member 1)
- TPD52L2 (TPD52 like 2)
- HCG4 (HLA complex group 4)
- CCR4 (C-C motif chemokine receptor 4)
- ASB1 (ankyrin repeat and SOCS box containing 1)
- FN1 (fibronectin 1)
- DTX3 (deltex E3 ubiquitin ligase 3)
- CDC14A (cell division cycle 14A)
- NUSAP1 (nucleolar and spindle associated protein 1)
- PSME2 (proteasome activator subunit 2)
- DSP (desmoplakin)
- FGFR1 (fibroblast growth factor receptor 1)
- HMGCS1 (3-hydroxy-3-methylglutaryl-CoA synthase 1)
- KIAA0753 (KIAA0753)
- TIMM17B (translocase of inner mitochondrial membrane 17B)
- EVA1B (eva-1 homolog B)
- ASAP3 (ArfGAP with SH3 domain, ankyrin repeat and PH domain 3)
- AMH (anti-Mullerian hormone)
- NMI (N-myc and STAT interactor)
- COL4A3 (collagen type IV alpha 3 chain)
- SMNDC1 (survival motor neuron domain containing 1)
- ANKRD2 (ankyrin repeat domain 2)
- NRIP3 (nuclear receptor interacting protein 3)
- BMAL1 (basic helix-loop-helix ARNT like 1)
- BTN3A1 (butyrophilin subfamily 3 member A1)
- BCL6 (BCL6 transcription repressor)
- ALDH3B1 (aldehyde dehydrogenase 3 family member B1)
- H3-3B (H3.3 histone B)
- EFCAB14 (EF-hand calcium binding domain 14)
- ARHGAP35 (Rho GTPase activating protein 35)
- GUCY1A2 (guanylate cyclase 1 soluble subunit alpha 2)
- PPP1R14B (protein phosphatase 1 regulatory inhibitor subunit 14B)
- FGF18 (fibroblast growth factor 18)
- CLTCL1 (clathrin heavy chain like 1)
- UBE3B (ubiquitin protein ligase E3B)
- APBB2 (amyloid beta precursor protein binding family B member 2)
- MNAT1 (MNAT1 component of CDK activating kinase)
- RRP8 (ribosomal RNA processing 8)
- CD7 (CD7 molecule)
- ELF5 (E74 like ETS transcription factor 5)
- ANKLE2 (ankyrin repeat and LEM domain containing 2)
- CDHR5 (cadherin related family member 5)
- ACTR5 (actin related protein 5)
- SLF2 (SMC5/6 complex localization factor 2)
- FLNB (filamin B)
- SGF29 (SAGA complex associated factor 29)
- ADRB2 (adrenoceptor beta 2)
- AASDHPPT (aminoadipate-semialdehyde dehydrogenase-phosphopantetheinyl transferase)
- MSH6 (mutS homolog 6)
- TOX4 (TOX high mobility group box family member 4)
- IFRD1 (interferon related developmental regulator 1)
- MACF1 (microtubule actin crosslinking factor 1)
- PAICS (phosphoribosylaminoimidazole carboxylase and phosphoribosylaminoimidazolesuccinocarboxamide synthase)
- CSTF1 (cleavage stimulation factor subunit 1)
- FDPS (farnesyl diphosphate synthase)
- RFX1 (regulatory factor X1)
- CRYBB1 (crystallin beta B1)
- CENPA (centromere protein A)
- ABHD2 (abhydrolase domain containing 2, acylglycerol lipase)
- ADAM5 (ADAM metallopeptidase domain 5 (pseudogene))
- PLXNA1 (plexin A1)
- STAT5B (signal transducer and activator of transcription 5B)
- COBLL1 (cordon-bleu WH2 repeat protein like 1)
- COASY (Coenzyme A synthase)
- CDKL5 (cyclin dependent kinase like 5)
- PIP4K2B (phosphatidylinositol-5-phosphate 4-kinase type 2 beta)
- SSTR3 (somatostatin receptor 3)
- FASTKD2 (FASTK mitochondrial RNA regulator 2)
- CDK1 (cyclin dependent kinase 1)
- ZDHHC6 (zDHHC palmitoyltransferase 6)
- CD24 (CD24 molecule)
- GIP (gastric inhibitory polypeptide)
- ASTN1 (astrotactin 1)
- AMD1 (adenosylmethionine decarboxylase 1)
- LAGE3 (L antigen family member 3)
- EIF3H (eukaryotic translation initiation factor 3 subunit H)
- IARS2 (isoleucyl-tRNA synthetase 2, mitochondrial)
- SNCA (synuclein alpha)
- SATB1 (SATB homeobox 1)
- FLAD1 (flavin adenine dinucleotide synthetase 1)
- ARIH2 (ariadne RBR E3 ubiquitin protein ligase 2)
- KIFBP (kinesin family binding protein)
- CHD9 (chromodomain helicase DNA binding protein 9)
- CASKIN2 (CASK interacting protein 2)
- MEF2C (myocyte enhancer factor 2C)
- ACTB (actin beta)
- GABRE (gamma-aminobutyric acid type A receptor subunit epsilon)
- ATG2B (autophagy related 2B)
- GNPDA1 (glucosamine-6-phosphate deaminase 1)
- ASCC3 (activating signal cointegrator 1 complex subunit 3)
- LSR (lipolysis stimulated lipoprotein receptor)
- STXBP2 (syntaxin binding protein 2)
- AMBRA1 (autophagy and beclin 1 regulator 1)
- FRAT2 (FRAT regulator of Wnt signaling pathway 2)
- PTPN13 (protein tyrosine phosphatase non-receptor type 13)
- PPID (peptidylprolyl isomerase D)
- IMPDH1 (inosine monophosphate dehydrogenase 1)
- TFDP1 (transcription factor Dp-1)
- TIMM10B (translocase of inner mitochondrial membrane 10B)
- ATP6V1D (ATPase H+ transporting V1 subunit D)
- GFI1B (growth factor independent 1B transcriptional repressor)
- ERC2 (ELKS/RAB6-interacting/CAST family member 2)
- CDH18 (cadherin 18)
- CALR (calreticulin)
- MYL9 (myosin light chain 9)
- ATP2A3 (ATPase sarcoplasmic/endoplasmic reticulum Ca2+ transporting 3)
- IKBKE (inhibitor of nuclear factor kappa B kinase subunit epsilon)
- CDK9 (cyclin dependent kinase 9)
- CAPN2 (calpain 2)
- CMAHP (cytidine monophospho-N-acetylneuraminic acid hydroxylase, pseudogene)
- GPAA1 (glycosylphosphatidylinositol anchor attachment 1)
- ZMYM2 (zinc finger MYM-type containing 2)
- TNIP1 (TNFAIP3 interacting protein 1)
- EEF1D (eukaryotic translation elongation factor 1 delta)
- ETF1 (eukaryotic translation termination factor 1)
- DYRK4 (dual specificity tyrosine phosphorylation regulated kinase 4)
- FBRS (fibrosin)
- CD86 (CD86 molecule)
- ALCAM (activated leukocyte cell adhesion molecule)
- OXCT1 (3-oxoacid CoA-transferase 1)
- CACYBP (calcyclin binding protein)
- ARRB2 (arrestin beta 2)
- FGFR2 (fibroblast growth factor receptor 2)
- GNAS (GNAS complex locus)
- CD84 (CD84 molecule)
- CACNG1 (calcium voltage-gated channel auxiliary subunit gamma 1)
- GPX7 (glutathione peroxidase 7)
- CACNG2 (calcium voltage-gated channel auxiliary subunit gamma 2)
- GPRC5B (G protein-coupled receptor class C group 5 member B)
